# CPC006 HEPG2 6H-BRD-A18763547-10.0

Organism: Homo sapiens
Source: Enrichr library LINCS L1000 Chem Pert
Set type: genes differentially expressed after treatment with a drug or compound
Resource: https://clue.io/

Up-regulated or higher (82):
- PTPRC (protein tyrosine phosphatase receptor type C)
- FN1 (fibronectin 1)
- HOMER2 (homer scaffold protein 2)
- ACO2 (aconitase 2)
- ENTREP3 (endosomal transmembrane epsin interactor 3)
- USP14 (ubiquitin specific peptidase 14)
- COX16 (cytochrome c oxidase assembly factor COX16)
- CACNG4 (calcium voltage-gated channel auxiliary subunit gamma 4)
- FAIM (Fas apoptotic inhibitory molecule)
- CDH3 (cadherin 3)
- ITPR1 (inositol 1,4,5-trisphosphate receptor type 1)
- MNAT1 (MNAT1 component of CDK activating kinase)
- CREB1 (cAMP responsive element binding protein 1)
- HEMK1 (HemK methyltransferase 1, mitochondrial release factors N(5)-glutamine)
- SMC1A (structural maintenance of chromosomes 1A)
- CLDN18 (claudin 18)
- CBLL1 (Cbl proto-oncogene like 1)
- CASQ1 (calsequestrin 1)
- CROCC (ciliary rootlet coiled-coil, rootletin)
- AVP (arginine vasopressin)
- AK2 (adenylate kinase 2)
- PTGDR (prostaglandin D2 receptor)
- APEH (acylaminoacyl-peptide hydrolase)
- ADAMTS7 (ADAM metallopeptidase with thrombospondin type 1 motif 7)
- ANP32A (acidic nuclear phosphoprotein 32 family member A)
- NUP62 (nucleoporin 62)
- CRBN (cereblon)
- FBXL12 (F-box and leucine rich repeat protein 12)
- NR3C1 (nuclear receptor subfamily 3 group C member 1)
- ADH5 (alcohol dehydrogenase 5 (class III), chi polypeptide)
- CEP76 (centrosomal protein 76)
- ASRGL1 (asparaginase and isoaspartyl peptidase 1)
- CDC20 (cell division cycle 20)
- SORBS3 (sorbin and SH3 domain containing 3)
- HNRNPM (heterogeneous nuclear ribonucleoprotein M)
- PSMD9 (proteasome 26S subunit, non-ATPase 9)
- JUN (Jun proto-oncogene, AP-1 transcription factor subunit)
- TRIM13 (tripartite motif containing 13)
- GRIK1 (glutamate ionotropic receptor kainate type subunit 1)
- DNAJC6 (DnaJ heat shock protein family (Hsp40) member C6)
- PRCP (prolylcarboxypeptidase)
- GLRA3 (glycine receptor alpha 3)
- CACNG5 (calcium voltage-gated channel auxiliary subunit gamma 5)
- C5 (complement C5)
- APOOL (apolipoprotein O like)
- WFDC8 (WAP four-disulfide core domain 8)
- MAIP1 (matrix AAA peptidase interacting protein 1)
- CLPX (caseinolytic mitochondrial matrix peptidase chaperone subunit X)
- CHKB (choline kinase beta)
- CRCP (CGRP receptor component)
- VCAM1 (vascular cell adhesion molecule 1)
- CALU (calumenin)
- RFC5 (replication factor C subunit 5)
- PTMA (prothymosin alpha)
- SPAG7 (sperm associated antigen 7)
- HSD17B11 (hydroxysteroid 17-beta dehydrogenase 11)
- DHRS12 (dehydrogenase/reductase 12)
- GREM2 (gremlin 2, DAN family BMP antagonist)
- DYNC2LI1 (dynein cytoplasmic 2 light intermediate chain 1)
- CAPN10 (calpain 10)
- NPHP4 (nephrocystin 4)
- LAP3 (leucine aminopeptidase 3)
- BBX (BBX high mobility group box domain containing)
- XPNPEP1 (X-prolyl aminopeptidase 1)
- COL8A2 (collagen type VIII alpha 2 chain)
- DUSP22 (dual specificity phosphatase 22)
- VAPB (VAMP associated protein B and C)
- BHMT (betaine--homocysteine S-methyltransferase)
- AGL (amylo-alpha-1,6-glucosidase and 4-alpha-glucanotransferase)
- RAB3GAP2 (RAB3 GTPase activating non-catalytic protein subunit 2)
- APBB1 (amyloid beta precursor protein binding family B member 1)
- CCL25 (C-C motif chemokine ligand 25)
- CPD (carboxypeptidase D)
- CYLD (CYLD lysine 63 deubiquitinase)
- DSP (desmoplakin)
- EPHA3 (EPH receptor A3)
- PRPSAP2 (phosphoribosyl pyrophosphate synthetase associated protein 2)
- EIF1AX (eukaryotic translation initiation factor 1A X-linked)
- FGL1 (fibrinogen like 1)
- CTF1 (cardiotrophin 1)
- CA14 (carbonic anhydrase 14)
- ATP5F1D (ATP synthase F1 subunit delta)

Down-regulated or lower (44):
- MELK (maternal embryonic leucine zipper kinase)
- ATP2A3 (ATPase sarcoplasmic/endoplasmic reticulum Ca2+ transporting 3)
- CNOT4 (CCR4-NOT transcription complex subunit 4)
- ADAM3A (ADAM metallopeptidase domain 3A (pseudogene))
- PMAIP1 (phorbol-12-myristate-13-acetate-induced protein 1)
- EML3 (EMAP like 3)
- ANKHD1 (ankyrin repeat and KH domain containing 1)
- CTNNA1 (catenin alpha 1)
- ITSN1 (intersectin 1)
- H2AC8 (H2A clustered histone 8)
- IPO9 (importin 9)
- OSER1 (oxidative stress responsive serine rich 1)
- C2CD2 (C2 calcium dependent domain containing 2)
- CENPC (centromere protein C)
- CLEC1B (C-type lectin domain family 1 member B)
- CDC16 (cell division cycle 16)
- BBIP1 (BBSome interacting protein 1)
- KLHL21 (kelch like family member 21)
- LSR (lipolysis stimulated lipoprotein receptor)
- MYL9 (myosin light chain 9)
- BCL6 (BCL6 transcription repressor)
- LINC01565 (long independently transcribed non-coding RNA 1565)
- AFF1 (ALF transcription elongation factor 1)
- COPE (coat protein complex I subunit epsilon)
- ATP8B2 (ATPase phospholipid transporting 8B2)
- CHIC2 (cysteine rich hydrophobic domain 2)
- DUSP3 (dual specificity phosphatase 3)
- CARMIL1 (capping protein regulator and myosin 1 linker 1)
- BPIFA1 (BPI fold containing family A member 1)
- PRB1 (proline rich protein BstNI subfamily 1)
- PIGH (phosphatidylinositol glycan anchor biosynthesis class H)
- EPAS1 (endothelial PAS domain protein 1)
- DHRS2 (dehydrogenase/reductase 2)
- RETREG2 (reticulophagy regulator family member 2)
- DHRS9 (dehydrogenase/reductase 9)
- ANK2 (ankyrin 2)
- ACTB (actin beta)
- CES3 (carboxylesterase 3)
- CCL22 (C-C motif chemokine ligand 22)
- ALDOA (aldolase, fructose-bisphosphate A)
- CLDN7 (claudin 7)
- MTCL1 (microtubule crosslinking factor 1)
- CLSTN1 (calsyntenin 1)
- KLF9 (KLF transcription factor 9)
